MGS1448 Murine quad mitochond resp chain def v control GSE18119
Mus musculus, Enrichr library SysMyo Muscle Gene Sets

Study: GSE18119
Set type: genes differentially expressed in disease samples or models against controls
Resource: http://sys-myo.rhcloud.com/

Down-regulated or lower (54):
- Tnfrsf8 (tumor necrosis factor receptor superfamily, member 8)
- Uba2 (ubiquitin-like modifier activating enzyme 2)
- Gm20484
- 4930505N22Rik (RIKEN cDNA 4930505N22 gene)
- Ankle1 (ankyrin repeat and LEM domain containing 1)
- Gpr84 (G protein-coupled receptor 84)
- Cwh43 (cell wall biogenesis 43 C-terminal homolog)
- Sec11c (SEC11 homolog C, signal peptidase complex subunit)
- Actl7b (actin-like 7b)
- Gm17508 (predicted gene, 17508)
- Actg2 (actin, gamma 2, smooth muscle, enteric)
- Il36rn (interleukin 36 receptor antagonist)
- 4930430O22Rik (RIKEN cDNA 4930430O22 gene)
- Rrs1 (ribosome biogenesis regulator 1)
- Krtap12-1 (keratin associated protein 12-1)
- Sstr5 (somatostatin receptor 5)
- Prss2 (serine protease 2)
- Apoa2 (apolipoprotein A-II)
- Rpusd3 (RNA pseudouridylate synthase domain containing 3)
- Txndc2 (thioredoxin domain containing 2 (spermatozoa))
- 4933433F19Rik (RIKEN cDNA 4933433F19 gene)
- Elobl (elongin B-like)
- Il20 (interleukin 20)
- Fam76a (family with sequence similarity 76, member A)
- Otop1 (otopetrin 1)
- Gprc5a (G protein-coupled receptor, family C, group 5, member A)
- Slc34a1 (solute carrier family 34 (sodium phosphate), member 1)
- Slc14a2 (solute carrier family 14 (urea transporter), member 2)
- Snhg26 (small nucleolar RNA host gene 26)
- Tgm5 (transglutaminase 5)
- Ms4a6c (membrane-spanning 4-domains, subfamily A, member 6C)
- 4930533B01Rik (RIKEN cDNA 4930533B01 gene)
- Stum (mechanosensory transduction mediator)
- Letmd1 (LETM1 domain containing 1)
- Prl2a1 (prolactin family 2, subfamily a, member 1)
- Slc66a3 (solute carrier family 66 member 3)
- P2ry14 (purinergic receptor P2Y, G-protein coupled, 14)
- Gm20324 (predicted gene, 20324)
- Pbp2 (phosphatidylethanolamine binding protein 2)
- Klk7 (kallikrein related-peptidase 7 (chymotryptic, stratum corneum))
- Bmp10 (bone morphogenetic protein 10)
- Zfp839 (zinc finger protein 839)
- Aco1 (aconitase 1)
- Catsper1 (cation channel, sperm associated 1)
- 2200002J24Rik (RIKEN cDNA 2200002J24 gene)
- Chit1 (chitinase 1)
- 1700094J05Rik (RIKEN cDNA 1700094J05 gene)
- Kcnk7 (potassium channel, subfamily K, member 7)
- Lsr (lipolysis stimulated lipoprotein receptor)
- Fut1 (fucosyltransferase 1)
- 4930563E18Rik (RIKEN cDNA 4930563E18 gene)
- Arrdc1 (arrestin domain containing 1)
- Eln (elastin)
- Vax2 (ventral anterior homeobox 2)
